Silenced gene: PSEN2
Species: Homo sapiens
Database: CM4AI KOLF21J CRISPRi Gene Perturbation Atlas, Harmonizome

Up-regulated genes (262):
GAPDHS, SMKR1, DNAH10, COLEC10, RCSD1, CIART, HADHA, H2BW1, DPRX, SLC28A1, MIA3, UROC1, GGTA1, MIXL1, RASSF6, YIPF2, BICDL2, GNG8, DNAL4, LGALS4, DTX1, BHMT, P2RX3, CLDN2, OAZ3,
SFTA2, CALD1, CES3, OR2A12, SSB, APBB2, HAO2, PRRT4, APOB, PABPC1L2A, PHKA1, RASGRF1, LRRC1, ULBP1, NXPE1, DENND6A, ZNF285, PRKAB2, ALX3, STAM2, PCDHB6, AKR1C3, APOBEC3H, ENTPD2, SENP5,
VSX2, ACRBP, DNAH8, NCK2, SDF4, CSNK1G1, SCN1B, H3C1, PRPH2, SH2D4B, INSYN2A, KCNF1, SPATA31C2, CYP3A4, RPL10, RGS22, NOTCH2NLR, ZBTB16, ACTL10, PITX3, SLC12A5, LRPAP1, SECISBP2, LRRIQ3, CHRFAM7A,
OTUD7A, CCDC92, LRRC56, NME8, GLOD5, DENND6B, SERTAD4, HSF5, CALM3, CALY, GPRC6A, PSMB6, HEPN1, MDGA1, ITIH6, ZC3H12A, SERTM2, KCNH4, AMER2, HPS1, LSP1, ITPKA, CLDN23, TFEB, ENGASE,
IL1A, CCDC136, RTL5, ZNF416, UCHL3, LRRC73, DGAT2L6, ADAM11, EEF1G, MYH7B, POLR3F, KLK6, OR1F1, PKLR, ISLR2, MOGAT3, NT5E, TMPRSS11D, GPR162, ANXA1, PRM1, ARB2A, MISP, MATN2, PCDHGA12,
RIPK4, TEX19, C16orf54, ATL2, OR2T8, GFRA3, ZNF880, CYB5R5, ARHGAP12, AKAP10, FAM135A, USP26, ADGRG1, LYPD5, PRRT1B, SPATA45, LOC124904542, PPP1R3C, ANGPTL4, DMRT1, LRRC8E, PAPOLA, GHRH, FCGR2A, SLC9A6,
THSD8, LOX, SERPIND1, VCPKMT, RPS13, EFCC1, SPDYE6, HLA-DMB, DYNC2LI1, GAL3ST2, CYGB, SOX30, MSC, TMEM232, PLGLB1, SOCS4, SACK1A, CHADL, ARL8A, ANKRD62, KNG1, PEX11B, CDC16, CLCNKB, FOXJ1,
CFAP73, PKD1L1, NLRP7, SLC22A7, RHBDD1, SIM2, PIBF1, ROPN1L, NKPD1, CNR2, RTP1, SLC4A9, DNAH2, SIGLEC10, EPN3, DNAJC5G, CD46, ZNF71, NECAB1, NPIPA6, FBXO11, GRIN2B, RPS6KA4, ALDH2, SERPINE1,
IL18R1, SPATA22, ADAM29, DENND4A, EPPIN, ZBTB7C, CNOT11, KLHL6, AVPR1B, FBXO38, RPL21, TAB2, CXCL16, ZNF540, TNN, WDR26, WFDC6, HPCAL4, IK, ANKRD22, CCDC152, CTSK, GNAT3, POTEJ, SH3BGRL,
VTCN1, FAM9B, CEBPD, ADRA2A, RAD50, ZNF790, UBR3, IL11RA, TMEM213, C1orf105, CAMTA2, MAOA, GLRB, PDE4B, MCRIP1, FAM86B2, EQTN, CCNP, RFPL3, MAGIX, RP1L1, DUSP8, CARD9, PTH1R, SACS,
THADA, KCTD21, FGD4, XPR1, NR4A3, TTC12, TBC1D3L, KLRF1, TRIB2, ZPBP, VSTM2A, BMAL2
